Organism: Homo sapiens
Source: Harmonizome dataset CM4AI KOLF21J CRISPRi Gene Perturbation Atlas
Set type: gene perturbation
Association: gene-gene perturbation associations by differential expression of gene A following perturbation of gene B
Measurement: gene expression by RNA-seq

Increased expression (270):
SYPL2, OTOP2, TSPAN1, AMDHD1, NPIPB8, THBD, AIFM3, LYL1, SH2D6, ROM1, CLEC4G, CABP4, SPINK4, ASPDH, AXDND1, VIT, KLHL31, DAPL1, CHRNA2, NR4A2, NPR3, FLRT3, NPAP1, KIF12, C20orf204,
MYZAP, PRDM12, HTR5A, PRDM13, TMEM212, TXNDC2, PGAM4, FAM180A, BMP3, USP26, LAPTM5, RNF17, ZACN, UCN, CPLX3, PCDHB11, MYO1A, VTN, PON1, HES7, LBX2, TNFSF10, SLC23A3, SLC39A5, SFTPB,
NOTUM, DEFB124, SMIM9, CD69, OPRL1, NEUROG2, SIRPB1, MISP, PROB1, LRRC53, DLL4, C8orf74, KCNJ9, ASB17, RLN1, COL19A1, SPMAP1, TMPRSS4, IFIT1B, CYLC2, FCMR, OR52E5, ZNF705D, ARL14EPL, CSAG3,
LTF, IL16, CLDN14, MYOCOS, SPMIP10, ANKRD42-DT, REELD1, C17orf113, CD8B2, SMIM45, RHEX, OR52P1, PEAK3, VEGFD, WNT9B, GPR85, HAL, ZIC4, TMCO2, FCGR2B, CLDN2, CLDN9, ANGPTL8, DDX43, ERAS,
RAET1G, ARHGDIB, C1orf162, TLR6, FGFBP2, C9, C7orf57, RGS21, TACR2, CDKN2C, FOXI2, MYOC, OR6K3, AWAT2, SYCP2, MAS1, KLHL41, ZMYND10, CARD9, TSPYL6, ABCA13, NUTM2B, POU3F3, PRSS50, SLITRK1,
POTEF, RERGL, ZBED6, ATP6V0D2, PRSS37, IFNK, RBM20, SLCO2B1, TIGIT, WFDC6, GOLGA6D, COX6A2, WNT7A, EFCAB9, CDC20B, OR52K1, RAB40A, ISL1, KLK6, FNDC1, LRCOL1, PCDHGB2, CRTAM, TTC36, TMEM31,
ETV3L, OR13G1, STOML3, MYOZ2, ARHGAP40, FTL, CHRDL2, C1orf105, OXER1, ERAP2, WFDC11, DKK1, PFN4, HIC1, CASR, SLX1A, CYP2D6, TGM4, ABCA4, LRRC24, FCER1G, QRFP, TMEM42, PLA2G2A, EPHA3,
ACO2, NPM3, CD200R1L, SMIM15, GPR153, PMEL, OSBP2, PIGN, DUS4L, TMEM35B, IDI1, TOMM7, MRPL35, ABCG4, NLRC3, C3orf49, CATSPERT, SMIM36, TRPV3, OVGP1, SLC7A9, SPACDR, SMIM14, SIRAL1, PAWR,
CDC42SE1, UGT3A1, MAK16, PGS1, RHOT1, FGF13, GARIN1B, CDKL3, CLEC4C, PGAP6, KLF8, RPL36AL, GLI4, S1PR1, ABCA12, TPPP3, ZNF441, DDX21, DHFR2, KCNS3, LY75, ZBTB22, ZNF440, SLC44A2, SLC35C1,
TOGARAM1, UPP1, POLR2L, PAPPA2, ANKS3, BCAT1, CHCHD2, SH3GL3, BICC1, ERP44, STAG2, RPS11, XKR5, ZNF473, SDF2, B3GALT1, UBE2D4, FCHO2, SLC44A4, U2SURP, DACH1, CD47, CPSF4, CCDC110, CDIPT,
MMACHC, TRAPPC6A, IGSF21, AP3D1, TMEM120A, FANCF, HMGA2, ACYP2, ASAP3, SPIRE2, INHBA, PYROXD1, SLC22A2, CENPV, RBM22, APC, KANK1, KRT19, RPL27, NCALD

Decreased expression (128):
KCNE5, INPP4B, PLA2G7, EYA4, TGM1, CD68, TDRD6, AJM1, TRPV5, SLC5A11, TTLL9, IRF2-DT, PCDHGA11, KRTAP13-4, ACAP2, TMEM215, ADAM29, PLGLB2, C5AR2, SLC16A6, OR2B6, ALX4, SIM1, SPRR2F, APOBEC3H,
GPR37L1, MLANA, DLK1, ZAN, CCDC92, FCGR2A, GLYCTK, AKR1D1, PIGZ, SIX1, ENPP6, STKLD1, ADGRE3, RUFY4, ADAP2, BAHCC1, ASTL, KCNK7, FBXO40, IDI2, GDPD3, RFX4, PCDHGB1, SDR39U1, ACTRT3,
PCDHGA7, F2R, APAF1, MRPL16, TIMP2, IDH1, NSUN4, LDHA, ARHGEF6, NUCB2, CTTNBP2NL, CDCA2, RIN1, CD79B, TPH2, C1orf202, GRIN1, APOBEC3F, SAMD4B, POPDC1, ADCY5, AHCTF1, SP3, PSMD7, USP34,
FGFR1, POFUT2, SPEF2, FNDC7, NBPF14, LRRC28, FBXO22, FAM13A, ZNF606, SRSF1, IL3RA, ARMCX3, CDK5RAP2, NGF, RBM10, SEPTIN4, RIT1, IQGAP1, CHST1, ZNF592, RNF34, PABPC4L, CD247, CAMKMT, TUBE1,
ALDH1A1, ZNF552, DPH3, SH2B3, TRPC1, NOMO1, COASY, DLG4, WDFY2, BOLA3, ZNF469, ZC3H13, TYW1, RPUSD3, FBLN2, UBAP2L, PITPNC1, ASS1, STXBP5, PKLR, NBN, SPTBN2, DGCR6L, TCAIM, AK8,
SPDL1, PBX1, ZSCAN32

Set: RRAGC
Ras-related GTP binding C. This gene encodes a member of the GTR/RAG GTP-binding protein family. The encoded protein is a monomeric guanine nucleotide-binding protein which forms a heterodimer with RRAGA and RRAGB and is primarily localized to the cytoplasm. The encoded protein promotes intracellular localization of the mTOR complex. Alternative splicing results in multiple transcript variants. [provided by RefSeq, Dec 2012] (NCBI Entrez Gene Database, 64121)
